Gene list: Darapladib
Species: Homo sapiens
Database: Enrichr library LINCS L1000 Chem Pert Consensus Sigs
Set type: genes differentially expressed after treatment with a drug or compound
Resource: https://maayanlab.cloud/sigcom-lincs/#/Download

Up-regulated or higher (243):
ACVR2A, ADAMTS5, ADGRL2, ADIPOQ, AHNAK, AHNAK2, AHR, AKR1C1, AKR1C2, AKR1C3, AMIGO2, ANKRD10, ANOS1, ANXA3, APLP2, APOA1, APOD, ARHGAP29, ARHGEF12, ASPH, ASPN, ATP6V1C1, AZIN1, BMP4, BST2,
BTBD3, C3, CALML5, CCL2, CCL8, CCNL1, CCNL2, CD36, CD37, CD4, CD44, CDH2, CEBPA, CFH, CHGB, CHN2, CLEC7A, CLGN, CLSTN2, CLU, CNPY3, COL10A1, COL4A5, CPB1, CPVL,
CST1, CXCL1, CXCL10, CXCL2, DAPK1, DCLK1, DEFB1, DHCR24, DHCR7, DHRS2, DKK1, DNAJC12, DNAJC6, DPYSL2, ECM2, EGR1, EI24, ELOVL6, EREG, ESYT1, EVI2A, EVI5, FADS1, FAM110B, FASN,
FDFT1, FDPS, FGFR1, FGFR4, FUT9, G0S2, GADD45A, GASK1B, GNAI1, GNG11, GOLGA8A, GOLT1B, GUCY1A1, GULP1, HACD1, HLA-DPA1, HLA-DPB1, HLA-DRA, HLA-DRB1, HMGCR, HMGCS1, HMOX1, HNMT, HOMER3, HOXB2,
HOXC6, HPSE, HSPB8, IARS2, ICAM2, IDI1, IFI27, IFI44L, IGF2R, IKZF1, IL13RA2, IL1B, IL6ST, INHBA, INSIG1, IRAK1, IRF8, ITGAE, ITPR3, JAG1, KCNJ16, KLK7, KRT18, KRT19, KRT8,
LAIR1, LAMP2, LAMP5, LAPTM4B, LDLR, LGALS3BP, LGR4, LIMCH1, LRIG1, LYPLA1, MAFB, MAMLD1, MAOB, ME1, MEIS1, MGAT4B, MICAL2, MMP1, MPDZ, MRPS16, MSMO1, MYOF, NAV3, NCOA3, NDRG4,
NEU1, NFKBIA, NNMT, NOS3, NOVA1, NPY, NPY1R, NRCAM, NRIP1, NT5E, NUAK1, OGT, PALMD, PANK3, PCDH17, PDE4DIP, PDGFC, PDGFRL, PEG10, PEG3, PIEZO2, PILRB, PIM1, PLAAT3, PLCXD1,
PLIN1, PLK2, PLPP2, PNMA2, PPIF, PRKAR2B, PRKCQ, PRNP, PROM1, PTHLH, PTPRC, PTPRD, PTS, RAB2A, RAPGEF5, RBP1, RDH11, RTN1, S100A4, SC5D, SCD, SEMA3C, SERPINA5, SERPINB2, SGCE,
SHTN1, SIRT3, SLC2A6, SLC35E2B, SLC43A3, SLPI, SMARCA1, SNAP25, SPOCK1, SPON1, SPP1, SQLE, SST, STMN2, SYBU, SYNM, TAPBP, TCEAL9, TCTA, THBS1, THBS2, TIMP1, TJP2, TLR4, TM4SF1,
TM7SF2, TNFAIP2, TNFSF10, TNNT1, TNS3, TRIB3, TRIM22, TRPS1, TSC22D1, UCP2, VAT1, VCAN, VLDLR, VSNL1, WASHC5, WT1, ZFPM2, ZNF706

Down-regulated or lower (244):
A2M, ACAA2, ACSF2, ACTB, ACTG2, ADAT1, AGR2, AHSP, AKIRIN1, ALDH1A2, ANO3, AOC1, APOO, ARNT2, ARPP19, ASPM, ATP10B, ATP5MC2, AUTS2, BAMBI, BCL2L14, BHMT, BIRC5, BPHL, BPI,
BTG3, BUB1, C2CD5, CA12, CAMP, CCNB1, CCNB2, CD96, CDC20, CDH17, CDK2AP2, CEACAM1, CEACAM6, CEACAM7, CEACAM8, CENPE, CENPU, CFDP1, CGA, CHEK2, CIAO3, CITED1, CKS1B, CKS2, CLCA1,
CLDN8, CLIC3, CNN1, COCH, COG5, COL4A2, COL6A3, COPZ1, COTL1, COX6B1, COX7A2L, COXFA4, CREM, CST7, CYFIP2, CYP27B1, DEFA4, DEFA5, DEFA6, DENND2D, DLGAP5, DMBT1, DPH2, DUOX2, EAPP,
ECHDC3, EDN3, EIF3I, ELOB, EMX2, ENPP2, FAIM, FCGBP, FGFR3, FKBP11, FKBP1A, FOXF2, FXYD3, GABARAPL2, GADD45B, GALNT10, GALNT12, GALNT3, GJA1, GOLPH3L, GPA33, GPI, GPM6B, GPR137B, GPR18,
GRIA2, GSDMB, GSTO1, GSTP1, GZMA, GZMB, HDDC2, HIRA, HK2, HMGCS2, HOPX, HSD11B2, HSP90AA1, HSPB1, HSPD1, IGFBP2, IGFBP4, IGLL1, KIF11, KIF14, KLRF1, KRCC1, KRT13, KRT5, L1TD1,
LAMA4, LCMT1, LGALS4, LHFPL2, LITAF, LTA4H, LTF, LXN, LYRM4, MAGOH, MAPKAPK2, MEP1A, METRN, MGAM, MID1, MIF, MME, MMP9, MS4A12, MSRA, MSRB2, MUC2, MYCL, MYO1E, NDRG1,
NEDD9, NELL2, NFATC4, NOP53, NOTCH1, NOX1, OLFM4, PAK1, PARM1, PCNA, PCOLCE, PCSK1, PDE4D, PDE8B, PEF1, PFDN5, PGAM1, PHLPP1, PIGR, PKIG, PLA2G2A, PLBD1, PLPBP, PLPP3, PNKP,
POLR2I, PPID, PRKCH, PRPS1, PRSS16, PSME1, PTGDS, PTP4A2, PTTG1, RARRES1, RCAN1, REEP5, REL, RFNG, RHOA, RHOB, RHOC, RPL10A, RPL13, RPL14, RPL29, RPL3, RPL35, RPL36, RPS5,
RPS6KA2, RPS8, RSL1D1, S100P, SDF2L1, SELENBP1, SERPINF1, SF3A3, SHC1, SIX3, SLC1A4, SLC26A3, SLC4A4, SLC6A8, SNRPD2, SOD1, SORBS2, SPINK4, SUV39H1, TBCA, TENT5C, TFCP2L1, TFF1, TFF3, TLK2,
TMEM158, TMPRSS2, TP53, TPD52L1, TRAF5, TRAPPC3, U2AF1, UBA52, UBE2S, UGT2B17, UQCRC2, USP7, VEGFA, WFDC1, WFDC2, XYLT1, ZG16, ZNF395, ZNF91
